ZNF699
Homo sapiens, CM4AI KOLF21J CRISPRi Gene Perturbation Atlas, Harmonizome

Up-regulated genes (209):
CUEDC1, PRSS22, PLA2G4E, PTH, KCNMB1, GBX2, PLEKHG2, TBX21, MYOM3, WNT2, ASCL3, NPIPB15, SNAI2, MS4A4A, TNFSF13, NARS2, DCAF8L2, NPPA, ADRA1B, GRM6, CCN3, CCR6, LOC124906892, P2RX2, SLCO2B1,
C1QTNF9, ADH1B, TMPRSS4, ASIC2, ACTL8, S100G, B4GALNT1, DLX2, ADRA2A, SPAAR, THEM5, LDLRAD1, MYL2, NRAS, MACROH2A1, LRRIQ3, PNLDC1, MUC5B, IP6K3, TMEM215, NTSR2, STMN4, NLRP6, SMIM38, PSD2,
TNRC6B, PLA2G2C, OR2A7, LRRC32, BTNL2, ASB9, OSR2, CCL15, BTC, MCCC2, TFAP2E, BTG4, CELF3, CFAP45, ZFP62, CTSF, SLC22A13, DOC2A, CLEC5A, HEATR9, SLC5A8, G6PC2, GPR141, MCU, GALNT5,
FAM221B, ZFP42, SLC22A7, LIPN, MGAT2, SLC25A2, JAML, CNTFR, DOK7, MATCAP2, SAG, IRS1, MYZAP, NBPF11, TRIM10, GBX1, GPR20, HES2, TMEM151A, BTBD19, ACER1, TNFRSF6B, UBQLNL, SMPD1, LYNX1,
SULT6B1, OOSP1, TMPRSS13, GDPD4, TRNT1, ZC3H12D, LBHD2, CCNI2, ARL13A, KISS1, CA8, DPEP1, TMPRSS6, SLC23A1, TRPV5, CALHM1, FMO2, C22orf31, TACSTD2, ASIC3, PDLIM5, FAM25G, MIP, DES, C1QTNF1,
CTXND1, FAM9C, GP1BB, WWP1, AOX1, CCL2, ARHGAP39, LYZL6, LPA, IRX1, ARG1, SLC13A2, FBXO40, PCDHGA9, ZNF648, BCAS3, TAS2R39, POU4F3, LANCL3, EDC4, CIMIP2C, TLR4, AIPL1, FOXR1, H2BC3,
SST, AMBRA1, MEFV, VCX, OTOP1, UFSP2, MC5R, POTEB3, FXYD3, CASP4, LIPH, GLB1L2, GGTA1, ACTL10, CHRDL2, GBP4, TRIT1, CLNK, ARL15, DNASE1L2, ARR3, PCDHA3, DMBX1, KCNT1, KPTN,
SLC6A3, ZDHHC20, NKX2-6, TTLL8, HMGB4, SERPINB8, TMCO2, GSDMA, ERAS, CNIH3, SLC44A5, DGAT2L6, EHF, TMEM14A, LEP, GAD2, TM4SF20, TSGA10IP, CABCOCO1, ANGPTL3, OR56A3, ARHGAP15, SPAG8, EDN2, ZNF99,
PCDHGB1, TRPM2, PCDH19, HTD2, PUM2, DDC, IGSF22, KCNF1, GBP2
